Organism: Homo sapiens
Source: Enrichr library LINCS L1000 Chem Pert
Set type: genes differentially expressed after treatment with a drug or compound
Resource: https://clue.io/

Up-regulated or higher (61):
ABCA4 ADCY9 ADH5 AP3S2 APC2 APEH APOC4 ARHGAP35 ASGR2 BICC1 BIRC2 BRAP BRCA2 C19orf53 CACNA1G CCKBR CD300A CD3E CDC42EP1 CEP76 CIZ1 COLGALT2 CPD CREBBP CRELD2
DCK EIF3M EPS8L2 ERAL1 ERG FAIM FAM135A FLJ42627 GADD45B GHR GRN GTF2H3 HS3ST3A1 IFT122 KCNJ12 KIAA0753 KIR2DS5 KNG1 NKAPD1 PDGFRA PLXDC1 PLXNA1 PTN RFX5 RPL31
SLC38A7 STAT3 STIMATE TANK TCP11L1 TLCD3A UTP25 ZWILCH ZWINT ZXDB ZXDC

Down-regulated or lower (31):
H2AC8, TFDP1, EGFR, AKIRIN2-AS1, ACTL8, BTN3A1, RASA1, CXCR5, RPN1, ACTL7B, KIF18B, CNIH1, DAXX, CASP10, DDR2, AFF1, GPATCH3, YRDC, NFIB, MYL9, ZNF329, AKR1A1, ASB1, HGF, NGRN,
EPB41L2, ANK2, ARHGEF40, FFAR2, ANKRD36BP2, HROB

Gene set: CPC006 MCF7 6H-tw 37-10.0
